Organism: Homo sapiens
Source: Harmonizome dataset LINCS L1000 CMAP CRISPR Knockout Consensus Signatures
Set type: gene perturbation
Association: gene-gene associations by differential expression of gene A following perturbation of gene B
Measurement: gene expression by L1000 assay

Increased expression (250):
CHAC1, TCTA, LGALS3BP, MTUS1, MBD1, PIEZO2, CNPY3, GAB2, GNAI1, WDR7, COG7, CADM1, NR4A2, HSPA6, CXADR, RELB, ERBB3, TSPAN8, SEMA3B, SLPI, CASP10, VEGFA, SCNN1A, CD55, CX3CR1,
IRS2, NELL2, ATF3, SFTPB, EGR2, PKD1P1, CDIPT, FOSB, CFB, CAV1, AKR1C2, HSPA1A, MYRF, AZGP1, LAMB3, KLF6, IFI27, TNFSF10, WARS1, NVL, SFTPA2, GPRC5A, TMC5, MYH10, REEP1,
SLC6A14, ASS1, NPIPA1, DKK1, MYO1B, AMOTL2, MLPH, GNAS, HBEGF, CAV2, ELL2, MVP, CALCA, HSPB8, DNAJB2, ANXA3, SERPINA1, CDKN1A, MSLN, SHTN1, CCL4, HMOX1, CYTH1, INHBB, OLFML2A,
SORD, FHL2, KLF4, HOMER2, CMAHP, SELE, AOPEP, FMOD, AKAP12, ADGRG2, AGAP1, CEBPB, EFNA1, GALNT6, GALNT2, DST, LAMC2, CX3CL1, DCLK1, RNF167, ODC1, NEDD9, NCF2, RPN2, TUBB2B,
EGR1, PAK1, HSP90AB1, SLC12A2, DEGS1, FILIP1L, DOCK9, RBMS1, H2BC5, RCBTB2, SAMD4A, CARMIL1, CD93, FUS, NARS1, AMDHD2, SFTPC, LAMP1, SEMA4D, MXRA5, COL9A2, STXBP2, SYBU, MPHOSPH8, UBFD1,
NUDT4, ALDH1A3, CALML5, SERPINA5, CCN2, PCSK5, AHNAK2, ESYT1, FN1, KLK11, LAMP3, SMYD2, EGR3, TNFRSF10B, GRK5, ENAH, IRAK1, MAGEA3, TACSTD2, H2BC12, ELOVL4, WDR26, RNASET2, ATP6AP1, CCL20,
LIF, FRS2, BPHL, TGM2, DSTN, CES1, DYSF, RBM5, KLK10, PBX3, SLCO3A1, IGF2R, CH25H, EGFL6, PMEPA1, MARCHF6, HMBOX1, KIF13B, ATF4, TCIM, SEPTIN8, CDK5RAP3, TM9SF3, HSP90B1, ATIC,
POLR3E, LPCAT1, CCNA2, FRMD4B, SCGB1A1, A2M, AP2B1, ITGAM, PLAAT3, FLRT3, PALMD, LBH, CYP1A1, NPIPB3, PPP1R10, CEACAM6, NR4A1, RBPJ, NUDT9, LCP2, NOLC1, BTG2, DOCK10, CAPN3, SH3BP4,
CDA, HLA-DPA1, IVD, PRSS23, EPB41L3, MICAL2, MACF1, COPA, CHKA, SOX4, EPHA2, EXOC7, TENT5A, CHST11, ELF3, PRSS8, DAPK1, OSBPL9, NR4A3, OGT, ASNS, LIMCH1, TPPP3, DUS1L, HDLBP,
WFDC1, RALB, MAST4, LEPROTL1, SMC1A, SPTBN1, NCAM1, GPM6B, CPD, POSTN, SLC7A11, TMSB15A, LRRFIP1, GDE1, ADAM10, NDUFS2, RASAL2, WBP4, FAM50A, SOS1, PNN, CLDN1, MAP1B, NXF1, NFATC3

Decreased expression (250):
MAP7, TMEM158, SSBP2, VCAM1, CXCL12, SERPINE2, FGFR3, COMMD8, CA12, DCK, ANPEP, MS4A1, GAS1, CDH3, AKAP7, MMP9, PPP1R3C, TCL1A, KRT19, ATP6V1D, HBB, PRKD3, CDC20, DSE, BLNK,
SNCA, TFPI, TXNDC9, PRKAR2B, CLU, PDGFRA, SLC6A8, CAPZA2, AMD1, INSIG1, CHI3L1, LMNB1, CA2, EEF1A2, NT5E, LGALS1, PLEKHF2, OLFM4, MB, ITGB3BP, VPREB3, CHEK2, SRPX, TXNIP, RGS13,
PRKACB, SFRP1, UGT2B28, CDCA4, AKR7A2, TMEM38B, MBOAT7, LEPR, SLC3A1, TMT1A, TSPAN5, HOXC6, RLIG1, DEPTOR, MAD2L1, CSTA, PAX5, ESR1, TSPAN13, METRN, WASHC4, HMGCS2, SUB1, POLE2, MTCL1,
NPC2, GBE1, TNNT1, WTAP, KRAS, FBXO3, PHACTR2, SLC37A4, ADIRF, PHLDA1, CCNC, PTTG1, CCL19, RBM3, MYBL1, SPINT2, RBX1, CDC42, HBD, TOB1, PKM, RPA3, QPCT, AK4, HOPX,
ADAMDEC1, PHYH, DLGAP5, MCUB, PPA2, CD9, P2RX5, TFF1, PPP3CB, SLC38A1, CLCA1, PCK1, MDK, COPS4, TMEM243, SIKE1, MSMO1, BCL11A, POU2AF1, CRABP2, SEC23A, KRT13, AHSP, IDH2, ADM,
EAF2, HLA-DOB, PLOD2, ELOVL6, HDDC2, SPINK2, ZDHHC13, ADD3, CDK1, ITGAE, NPTX2, ZNF226, JCHAIN, HPGD, PROM1, MAPK6, GALNT1, LXN, ALAS2, CTSK, BASP1, BTF3P11, EREG, CKS2, DCXR,
ZSCAN18, HEPH, RAB11A, CD52, TAF15, NRGN, SEPTIN11, S100A8, GLUD1, TPD52L1, PEG3, UGT2B15, NDUFB5, IMPA2, PLSCR4, ATF1, LAMP5, FAM3C, GSTA1, CD79A, GNG11, PLAGL1, NUP37, MT1E, SPINK4,
HNRNPA0, SFXN1, COPS7A, TFEC, RASGRP1, UBE2E1, MAMLD1, HMGCR, UNG, AZF1, UGT2A3, NEK2, PHTF2, NHERF1, UFL1, GPRASP1, FTH1, BTK, CRYL1, HTRA1, BNIP3L, CTSZ, GCA, SSX2IP, ABHD10,
UGT2B17, SGK1, ETFA, RHOBTB3, BBX, HHEX, BNIP3, GPX3, GBA3, SAXO6, PFN2, TMEM106B, LRRC17, FABP7, GSAP, COL4A3, CPQ, PPP2R3C, RECK, CD59, CYB5R4, NANOG, KRT15, MAT2B, PFDN5,
ZFP36L1, HSPA14, ZNF606, SLC26A3, PFKM, LGALS2, NR1H4, TWF1, MREG, EFHC2, HILPDA, NUP58, SMYD3, PCSK1N, GRIA2, LGALS3, LBR, NDUFA5, DBF4, NUDT11, HMGN4, PLA2G4A, CENPU, DCPH1, MDFIC

Gene list: METTL1
methyltransferase like 1. This gene is similar in sequence to the S. cerevisiae YDL201w gene. The gene product contains a conserved S-adenosylmethionine-binding motif and is inactivated by phosphorylation. Alternative splice variants encoding different protein isoforms have been described for this gene. A pseudogene has been identified on chromosome X. [provided by RefSeq, Jul 2008] (NCBI Entrez Gene Database, 4234)
Link: https://ncbi.nlm.nih.gov/gene/4234
